Set: TRRAP
Organism: Homo sapiens
Source: Harmonizome dataset CM4AI KOLF21J CRISPRi Gene Perturbation Atlas
Set type: gene perturbation
Association: gene-gene perturbation associations by differential expression of gene A following perturbation of gene B
Measurement: gene expression by RNA-seq
transformation/transcription domain-associated protein. This gene encodes a large multidomain protein of the phosphoinositide 3-kinase-related kinases (PIKK) family. The encoded protein is a common component of many histone acetyltransferase (HAT) complexes and plays a role in transcription and DNA repair by recruiting HAT complexes to chromatin. Deregulation of this gene may play a role in several types of cancer including glioblastoma multiforme. Alternatively spliced transcript variants encoding multiple isoforms have been observed for this gene. [provided by RefSeq, Sep 2011] (NCBI Entrez Gene Database, 8295)

Increased expression (309):
DUSP10, ITPKA, FBXO47, LECT2, SPEF1, AGAP2, NRROS, FGF10, F2, WDR64, GZMM, TEKT2, GH2, AIFM3, INHBA, LDHD, TBPL2, HPD, NTRK1, DNAJC22, ALPK2, KCNRG, MMP19, SLC2A7, DIPK2B,
DDC, NOTCH4, CLEC18B, ODAD1, CYSRT1, CFAP119, UFSP1, HYKK, MAS1, ADH1A, SHCBP1L, CRYAA, TNFSF10, CIITA, FABP2, TUBB1, OR2B6, PGBDF, OR10A2, TMEM191B, CDKN2B, LMO1, GPAT2, APOA2, PRDM1,
HIC1, TNFSF4, GFAP, SLC35G6, TGFB3, C1orf141, TDRD9, ARPP21, RGPD4, PRDM12, MPL, CRYGN, MUC22, PRSS36, GNAT3, C11orf87, GALR3, RNF39, HCRTR2, SLC28A3, SP7, SPX, OR4D9, SLC9C2, RFPL3,
RSPH1, SPATA31H1, PRSS41, PNMA6F, SLC2A9, TMPRSS6, PROX2, MYL10, OR52E4, GCSAM, DLK2, COX8C, MFRP, OR10AG1, OPN4, C7, CEACAM8, FIMP1, CXCL13, ZNF593OS, SPAAR, MUCL3, ODAPH, H2BC3, TMEM275,
SELE, BGN, YIPF7, MCHR1, TYROBP, ALX4, CELA2A, GLIPR1L2, PIGZ, CFHR4, TMPRSS11A, PARP3, ASB15, TNRC6B, SCG2, OR52H1, ZNF208, KLRK1, TRIM15, TSGA13, SLC22A11, ARHGDIB, ERAS, SCIMP, BHLHA9,
SCRT2, CXCL17, ANXA13, VSX2, ARL5C, PTPRC, SLC35D3, SLFN14, COX7A1, ELAVL4, UGT1A8, SPAG8, SERPIND1, HAVCR1, TRADD, SLC6A13, CDH19, ALDH3B1, CGB2, CGB5, RSPH10B, TTC9B, DRD5, ADAMDEC1, GCOM1,
NACA2, IL17REL, MYF6, KCNK7, RAD21L1, EDN2, HCRT, CLRN1, S100Z, C2CD4D, RRH, DHH, KLK15, ALDH3A1, CAPSL, FAIM2, GPR150, PCDHAC2, IL26, LAMB3, LMX1A, SLC17A3, SLC17A2, MYH7B, QRFP,
FAM135B, KLK2, TBX1, PLA2G12B, GSTA1, PRSS38, PRTN3, SLC6A20, LYPD5, MOS, CHST5, POTEJ, JPH2, GALNT5, BANF2, ROM1, TMEM121, CLCNKB, LY6G5C, CIB4, SLX1B, SNTN, CD8A, CHAD, NUTM2A,
PITX2, CALML6, SGCA, PCDHGA11, LRRC74B, TPRX1, HRG, CD22, ANKRD33, TNS1-AS1, SHC2, JHY, MRAP2, SOX15, CFAP141, DNAI3, FASTKD4, USP44, TPM1, PDGFA, MSTO1, COQ8B, CCN2, PDXK, EBF1,
TMEM145, REXO2, NATD1, ALCAM, NT5C2, SNRPN, IGFBP7, NPAP1, TAF1B, PNCK, MYRF, EBP, PRDX3, CATSPERE, MMRN2, BEX5, OSBPL2, AMY2B, MMUT, CBY1, FCN3, GFPT2, LOX, GPR12, WDR73,
C5orf15, GRM3, LEFTY1, CGRRF1, EPS15L1, SVBP, EEF1A2, TMUB2, CACHD1, CTSV, ALS2, PPM1E, PARD3B, GRB10, NDUFB6, PON3, F10, DNM3, IRX3, RUNX2, CACUL1, NPTN, WDR49, CCNJL, KLHDC7A,
ZNF383, RBPMS, CCNH, EDNRB, IL34, RHBDD1, ARRDC2, SLC9B1, ITM2B, PPP1R12B, GTPBP2, RILPL2, RND3, GARNL3, ADCY8, SS18L1, S100A11, ZNF681, CDIP1, FHL1, TAGLN, ILKAP, MT1H, BEND5, ITPR2,
MZT2B, DHPS, LRRC37B, HNRNPA1L3, KCTD17, PGF, NR1H3, EXD2, PBX2

Decreased expression (139):
- ACRBP (acrosin binding protein)
- FBXO32 (F-box protein 32)
- HIPK4 (homeodomain interacting protein kinase 4)
- PADI3 (peptidyl arginine deiminase 3)
- CAPN3 (calpain 3)
- ZFP28 (ZFP28 zinc finger protein)
- C1orf159 (chromosome 1 open reading frame 159)
- ABCA10 (ATP binding cassette subfamily A member 10)
- GYPE (glycophorin E (MNS blood group))
- TIAM1 (TIAM Rac1 associated GEF 1)
- ADGRE5 (adhesion G protein-coupled receptor E5)
- TP73 (tumor protein p73)
- NCR3LG1 (natural killer cell cytotoxicity receptor 3 ligand 1)
- TMSB10 (thymosin beta 10)
- ARHGEF25 (Rho guanine nucleotide exchange factor 25)
- MGARP (mitochondria localized glutamic acid rich protein)
- ERICH6 (glutamate rich 6)
- KIAA2012 (KIAA2012)
- TRRAP (transformation/transcription domain associated protein)
- VTCN1 (V-set domain containing T cell activation inhibitor 1)
- LRRN3 (leucine rich repeat neuronal 3)
- CACNA2D4 (calcium voltage-gated channel auxiliary subunit alpha2delta 4)
- PLA2G2A (phospholipase A2 group IIA)
- ERVV-2 (endogenous retrovirus group V member 2, envelope)
- CCNP (cyclin P)
- SAPCD1 (suppressor APC domain containing 1)
- SLC23A3 (solute carrier family 23 member 3)
- SPHKAP (SPHK1 interactor, AKAP domain containing)
- ZFAND5 (zinc finger AN1-type containing 5)
- ADAR (adenosine deaminase RNA specific)
- LPO (lactoperoxidase)
- ZC2HC1C (zinc finger C2HC-type containing 1C)
- SIAH3 (siah E3 ubiquitin protein ligase family member 3)
- FANCI (FA complementation group I)
- PRH1-TAS2R14 (PRH1-TAS2R14 readthrough)
- FCHSD2 (FCH and double SH3 domains 2)
- PTMA (prothymosin alpha)
- CCNY (cyclin Y)
- XK (X-linked Kx blood group antigen, Kell and VPS13A binding protein)
- TRABD2B (TraB domain containing 2B)
- UPF3A (UPF3A regulator of nonsense mediated mRNA decay)
- TCEAL4 (transcription elongation factor A like 4)
- TNFAIP2 (TNF alpha induced protein 2)
- FAM50B (family with sequence similarity 50 member B)
- RERE (arginine-glutamic acid dipeptide repeats)
- FARSA (phenylalanyl-tRNA synthetase subunit alpha)
- GNG3 (G protein subunit gamma 3)
- KDM1A (lysine demethylase 1A)
- LCMT2 (leucine carboxyl methyltransferase 2)
- YWHAG (tyrosine 3-monooxygenase/tryptophan 5-monooxygenase activation protein gamma)
- FOXRED1 (FAD dependent oxidoreductase domain containing 1)
- DYNC2H1 (dynein cytoplasmic 2 heavy chain 1)
- GPCPD1 (glycerophosphocholine phosphodiesterase 1)
- UBE2W (ubiquitin conjugating enzyme E2 W)
- CBLL1 (Cbl proto-oncogene like 1)
- EMILIN3 (elastin microfibril interfacer 3)
- CELA2B (chymotrypsin like elastase 2B)
- HSD17B3 (hydroxysteroid 17-beta dehydrogenase 3)
- ZNG1E (Zn regulated GTPase metalloprotein activator 1E)
- NACA (nascent polypeptide associated complex subunit alpha)
- ATP9A (ATPase phospholipid transporting 9A)
- TPX2 (TPX2 microtubule nucleation factor)
- PLEKHO2 (pleckstrin homology domain containing O2)
- EIF2B1 (eukaryotic translation initiation factor 2B subunit alpha)
- PROM1 (prominin 1)
- CHCHD6 (coiled-coil-helix-coiled-coil-helix domain containing 6)
- LMO4 (LIM domain only 4)
- TRIM23 (tripartite motif containing 23)
- HNRNPD (heterogeneous nuclear ribonucleoprotein D)
- TENM3 (teneurin transmembrane protein 3)
- PRRC1 (proline rich coiled-coil 1)
- FANCD2OS (FANCD2 opposite strand)
- SEC23IP (SEC23 interacting protein)
- PLA2G4A (phospholipase A2 group IVA)
- ATP8B2 (ATPase phospholipid transporting 8B2)
- RNF152 (ring finger protein 152)
- MOSPD3 (motile sperm domain containing 3)
- ARRB1 (arrestin beta 1)
- HNRNPDL (heterogeneous nuclear ribonucleoprotein D like)
- SOWAHD (sosondowah ankyrin repeat domain family member D)
- PIBF1 (progesterone immunomodulatory binding factor 1)
- PPP4R3A (protein phosphatase 4 regulatory subunit 3A)
- ARSG (arylsulfatase G)
- PPP1R15B (protein phosphatase 1 regulatory subunit 15B)
- CENPV (centromere protein V)
- HSD17B14 (hydroxysteroid 17-beta dehydrogenase 14)
- FAM32A (family with sequence similarity 32 member A)
- WDR43 (WD repeat domain 43)
- FBXW2 (F-box and WD repeat domain containing 2)
- MED17 (mediator complex subunit 17)
- H3-3A (H3.3 histone A)
- KCNH6 (potassium voltage-gated channel subfamily H member 6)
- KCNH1 (potassium voltage-gated channel subfamily H member 1)
- JPT1 (Jupiter microtubule associated homolog 1)
- VASH2 (vasohibin 2)
- STT3A (STT3 oligosaccharyltransferase complex catalytic subunit A)
- SMO (smoothened, frizzled class receptor)
- MIA2 (MIA SH3 domain ER export factor 2)
- LRRC49 (leucine rich repeat containing 49)
- UTP4 (UTP4 small subunit processome component)
- PGAP2 (post-GPI attachment to proteins 2)
- BCL7A (BAF chromatin remodeling complex subunit BCL7A)
- GABRB2 (gamma-aminobutyric acid type A receptor subunit beta2)
- CRYGB (crystallin gamma B)
- OAS3 (2'-5'-oligoadenylate synthetase 3)
- POU3F4 (POU class 3 homeobox 4)
- SMIM18 (small integral membrane protein 18)
- LHFPL5 (LHFPL tetraspan subfamily member 5)
- CYP27C1 (cytochrome P450 family 27 subfamily C member 1)
- TAF4B (TATA-box binding protein associated factor 4b)
- KIAA1671 (KIAA1671)
- MPHOSPH10 (M-phase phosphoprotein 10)
- CACNG5 (calcium voltage-gated channel auxiliary subunit gamma 5)
- COL4A2 (collagen type IV alpha 2 chain)
- OSCP1 (organic solute carrier partner 1)
- ERICH1 (glutamate rich 1)
- LEAP2 (liver enriched antimicrobial peptide 2)
- CPNE7 (copine 7)
- CNST (consortin, connexin sorting protein)
- RRM2 (ribonucleotide reductase regulatory subunit M2)
- PCDH15 (protocadherin related 15)
- SDF2L1 (stromal cell derived factor 2 like 1)
- NALCN (sodium leak channel, non-selective)
- COX10 (cytochrome c oxidase assembly factor heme A:farnesyltransferase COX10)
- ASPSCR1 (ASPSCR1 tether for SLC2A4, UBX domain containing)
- MSR1 (macrophage scavenger receptor 1)
- RMDN1 (regulator of microtubule dynamics 1)
- FAM185A (family with sequence similarity 185 member A)
- H1-2 (H1.2 linker histone, cluster member)
- DAXX (death domain associated protein)
- DBF4 (DBF4-CDC7 kinase regulatory subunit)
- CENPI (centromere protein I)
- MARCKS (myristoylated alanine rich protein kinase C substrate)
- SLC67A2 (solute carrier family 67 member 2)
- REXO4 (RNA exonuclease 4)
- SGK3 (serum/glucocorticoid regulated kinase family member 3)
- ERAP1 (endoplasmic reticulum aminopeptidase 1)
- EIF1 (eukaryotic translation initiation factor 1)
- U2SURP (U2 snRNP associated SURP domain containing)
